Gene set: LJP008 HEPG2 24H-pracinostat-0.12
Species: Homo sapiens
Database: Enrichr library LINCS L1000 Chem Pert
Set type: genes differentially expressed after treatment with a drug or compound
Resource: https://clue.io/

Up-regulated or higher (103):
ABCG1, ADAMTS5, AHNAK, AKAP12, AKR1C1, AKR1C2, AKR1C3, ALDOC, ANXA3, APLP2, ARL3, ATM, BAG2, BAMBI, BEX1, CBR1, CDC42, CGRRF1, CHGB, CHST15, COL1A1, COL1A2, COL3A1, CTSB, CXCL5,
DNAJC6, DUSP6, EHBP1, EMX2, ENPP4, FKBP1B, FOXC1, FOXO4, GPC4, GRIA2, GSTP1, H2AC6, H2BC12, H2BC12L, H2BC5, HMG20B, ID2, IQGAP1, IRF8, ISOC1, JAG1, JUNB, KCTD14, KIZ, KLF6,
KRT6B, LAMC2, LGALS1, LRP10, MAPT, MGST3, MME, MXI1, NCAM1, NPIPB3, NRCAM, OAT, PAX2, PCLO, PCSK1N, PDGFC, PDK4, PECR, PFN2, PLA2G15, PLLP, PLPP2, PLSCR3, PNMA8A, QPCT,
RAB31, RABAC1, RGS10, RNASE4, RPS11, RPS6KA1, S100A6, SERPINB5, SFN, SGMS1, SLC35E3, SOX9, SPON1, SULT1C2, SYT1, TACSTD2, TNFAIP6, TRPS1, TUBA1A, TUBB2A, TUBB2B, UCHL1, UCP2, WNT5A, XIST,
YPEL5, ZNF277, ZNF589

Down-regulated or lower (54):
- ADI1 (acireductone dioxygenase 1)
- AKT1 (AKT serine/threonine kinase 1)
- ALDH1A3 (aldehyde dehydrogenase 1 family member A3)
- ASS1 (argininosuccinate synthase 1)
- ATMIN (ATM interactor)
- AUTS2 (activator of transcription and developmental regulator AUTS2)
- CA12 (carbonic anhydrase 12)
- CALD1 (caldesmon 1)
- CCL19 (C-C motif chemokine ligand 19)
- CCNA2 (cyclin A2)
- CHAC1 (ChaC glutathione specific gamma-glutamylcyclotransferase 1)
- CHI3L1 (chitinase 3 like 1)
- CYP4B1 (cytochrome P450 family 4 subfamily B member 1)
- CYTIP (cytohesin 1 interacting protein)
- DCK (deoxycytidine kinase)
- EFEMP1 (EGF-like fibulin extracellular matrix protein 1)
- ENPP2 (ectonucleotide pyrophosphatase/phosphodiesterase 2)
- EPB41L4B (erythrocyte membrane protein band 4.1 like 4B)
- ESRP1 (epithelial splicing regulatory protein 1)
- FABP1 (fatty acid binding protein 1)
- FASN (fatty acid synthase)
- FKBP11 (FKBP prolyl isomerase 11)
- FXYD3 (FXYD domain containing ion transport regulator 3)
- GRWD1 (glutamate rich WD repeat containing 1)
- GTSE1 (G2 and S-phase expressed 1)
- HBB (hemoglobin subunit beta)
- HMGCS1 (3-hydroxy-3-methylglutaryl-CoA synthase 1)
- HSPH1 (heat shock protein family H (Hsp110) member 1)
- IGFBP7 (insulin like growth factor binding protein 7)
- KCNE4 (potassium voltage-gated channel subfamily E regulatory subunit 4)
- LAMP3 (lysosome associated membrane protein 3)
- LMO3 (LIM domain only 3)
- LRRN3 (leucine rich repeat neuronal 3)
- LSM5 (LSM5 homolog, U6 small nuclear RNA and mRNA degradation associated)
- MAOA (monoamine oxidase A)
- MB (myoglobin)
- MELK (maternal embryonic leucine zipper kinase)
- MGP (matrix Gla protein)
- MYO5C (myosin VC)
- NETO2 (neuropilin and tolloid like 2)
- NFIB (nuclear factor I B)
- POLE2 (DNA polymerase epsilon 2, accessory subunit)
- PPIC (peptidylprolyl isomerase C)
- PRKACB (protein kinase cAMP-activated catalytic subunit beta)
- RBPMS (RNA binding protein, mRNA processing factor)
- SCUBE2 (signal peptide, CUB domain and EGF like domain containing 2)
- SELENBP1 (selenium binding protein 1)
- SLC1A3 (solute carrier family 1 member 3)
- SPAG7 (sperm associated antigen 7)
- SUZ12 (SUZ12 polycomb repressive complex 2 subunit)
- SYNCRIP (synaptotagmin binding cytoplasmic RNA interacting protein)
- UBE2C (ubiquitin conjugating enzyme E2 C)
- UBE2G1 (ubiquitin conjugating enzyme E2 G1)
- ZEB1 (zinc finger E-box binding homeobox 1)
